Cell-essential genes in CAMA-1
Homo sapiens, BioGRID ORCS

To identify gene hits at an FDR < 0.05, ORCS estimated FDRs for the CERES Avana dataset using customized gold-standard positive and negative sets of genes. The custom positive set included genes essential in at least 90% of cell lines in both the CERES Avana dataset (PMID:29083409) and the 10 lines included in Bertomeu et al. (PMID:29038160). The custom negative set included genes essential in zero cell lines from one of the two datasets and in <=10% of the other dataset.

Cells: CAMA-1 (Breast Adenocarcinoma Cell Line)
Setup: Timecourse, 21 Days
Phenotype: cell proliferation
Library: Avana (CRISPRn, knockout, Cas9)
Format: Pool, negative selection
Genes scored: 17670
Analysis: CERES
Hit criterion: Score.2 (FDR) < 0.05
Study: Meyers RM (2017), PMID 29083409

Hits (1566):
RAN, YRDC, PSMA6, CDC123, PSMA3, PSMB3, PSMD7, PSMD14, WEE1, PCNA, KIF11, SMU1, POLR3A, PSMB5, SRSF2, RNGTT, EIF2S1, ESPL1, SNRPD1, PSMB6, CDC45, COPB1, KPNB1, PSMA1, VPS25,
SARS1, YARS1, POLR2L, PRPF8, CHAF1B, MMS22L, LRR1, SF1, SNRNP200, EEF2, GINS2, ANKLE2, CDK1, PRPF19, CCT3, RRM2, DTYMK, CDC27, AARS1, HNRNPK, TBC1D3C, MASTL, ATP6V0C, CHEK1, UBC,
CHD4, DHX37, PAFAH1B1, ETF1, POLR2A, CHMP6, SF3B5, PSMA7, DDB1, COPG1, NUP43, EIF5, SF3A1, KARS1, ATP6V0B, ARIH1, VCP, SFPQ, NEDD8, NEDD1, PRELID1, CDCA8, SF3B3, SPC24, INTS11,
SBDS, TXNL4A, DONSON, RUVBL1, CHMP2A, RPA1, BUB3, TRAPPC1, SNRPF, EIF3A, TRAPPC3, PCBP2, USP5, RPS11, CARS1, U2AF1, POLE, PHF5A, CDC20, AURKB, ANAPC11, RACK1, MCM7, PRC1, SNRPD2,
PUF60, SNRPA1, FARSB, TRNT1, COPB2, TOP2A, RRM1, RPL37, SS18L2, RPAIN, DYNLRB1, PSMB4, PSMA4, SNRPB, FAU, TCP1, CTCF, PLK1, DTL, DHDDS, YPEL5, BUD31, MCM2, RPL18, CDC7,
HAUS1, DNAJC17, CDC16, CWC22, XAB2, COPS6, RFC2, CNOT3, PSMA5, PRPF31, PSMA2, ECT2, SRSF7, ARL2, TUBB, ECD, H3C15, RUVBL2, GTF2B, CKAP5, SDE2, TRAPPC4, SUPT6H, MED11, UBL5,
NCAPG, WDR43, OSGEP, NUP85, TINF2, EIF2B3, TUBGCP2, RABGGTA, CIAO3, LSM2, CLNS1A, EIF3I, NUDT21, ATP6V1A, DDX49, SNRNP25, POLR2C, SMC4, CDT1, GPN1, POLR2J, SNRPE, RBM22, SAE1, TBCB,
TARS1, PSMD6, HNRNPC, GSPT1, ERH, WDR5, BCL2L1, NARS1, U2AF2, SBNO1, HSPA9, POLE2, RPL27, DNM2, EIF3CL, CNIH4, SEC13, YKT6, CLTC, POLR2B, CEP43, LUC7L3, HAUS5, KIF23, THAP1,
SRSF3, ARCN1, DYNC1H1, ALG11, SRP54, SNU13, RPS20, TBC1D3H, TRMT112, ATP6V1G1, UBE2M, PTPN23, NAA50, PRIM1, BIRC5, PSMC5, XRCC6, CENPW, CSE1L, PSMD13, MCM4, INCENP, NIP7, RPL11, PFDN2,
RFC3, XPO1, RPS29, ACTL6A, CCT4, NPLOC4, H2BC11, SAP30BP, ST20-MTHFS, RCC1, CDC5L, SMC2, RPL12, PDRG1, POLR2E, NUP93, DUT, NXF1, ACTB, MTBP, NUS1, TIMELESS, SF3B1, HIRA, RPS13,
PSMC3, UTP4, ATP6V1F, POLR3K, SSU72, COPS3, RNPC3, HSD17B12, PRPF38A, GINS1, NCAPD3, RPL4, MED30, MIS18A, PPWD1, SF3B4, FOXD4, POLR3B, SUPT5H, ARMC7, ATP2A2, POLR2G, EIF3G, ORC6, CCNA2,
YJU2, SON, TPX2, SRBD1, PRPF6, SNW1, INTS1, WARS1, WBP11, TUBG1, TOP3A, PDCD11, KANSL3, EIF4A3, AURKA, MCM5, GPN2, COPS5, NUP133, SNRNP35, PABPN1, TRAPPC8, CENATAC, CDCA5, CHAF1A,
NACA, RBM25, NCBP2, ZNHIT2, RPL23, COPS8, SNRPG, PSMB2, PRPF38B, RPLP2, POLD3, ISCU, HMGCS1, RBM39, BUB1B, PIK3C3, NUTF2, ANAPC2, NOL10, PSMD4, SPC25, NUP160, RPLP0, HSPA5, IARS1,
RAE1, PMPCA, UTP15, THOC7, RPS9, INTS5, POLR3F, DDX47, COPA, RPA3, EIF3B, GUK1, POLR2I, DCTN6, RPS6, GPN3, EIF4A1, MARS1, SENP6, NSF, IPO13, HINFP, NUF2, POLR2D, RPS16,
MAK16, RPL19, CRNKL1, PPP1R12A, FBXO5, DHX8, QARS1, NAPA, RABGGTB, POLR1C, UPF1, CDK4, CPSF2, POLR3H, EIF3M, CLP1, STX5, NOP2, CCND1, PCF11, RBM8A, MCM6, NDC80, BUD23, MCM3AP,
DDX41, ELOB, SMARCB1, METTL16, SF3A3, TONSL, PSMD1, POLD1, WDR75, WDHD1, TUBA1C, LSM7, ATP1A1, UBA2, ZMAT2, CCT2, RPL7A, MED1, PCBP1, CDK7, EIF3D, PFN1, DDX11, PWP2, ACTR1A,
SF3A2, CPSF4, MED8, BORA, SGO1, TANGO6, RPL32, RPS19, HSPE1, DHX15, DCTN5, ZNF217, RPS12, PSMB1, SYF2, PCID2, UBTF, RPAP1, USP36, MAT2A, RPS15A, SACM1L, RPL7, TAF6, CDC23,
DMAP1, CFAP298, PSMG4, SNRNP27, TRAIP, RPL10A, RPS28, ATP6V1B2, CDC6, EP400, UBE2I, RPS24, HARS1, EFTUD2, SMC3, RPL8, SOD1, JAZF1, EIF3E, EIF1AD, DBR1, TSR1, RPL17, NFS1, RBM14,
RPL9, CRCP, POP5, PHB1, EIF2B2, HSPD1, RACGAP1, ZPR1, RPS8, ANAPC4, CPSF1, INTS9, CAPZB, WDR74, SCFD1, HAUS6, CTDP1, DDX56, SIN3A, TRIAP1, TUT1, SART3, CDIPT, KAT8, UBA3,
DYNC1I2, NOC4L, VMP1, NCAPD2, AHCY, RPL24, RPS17, SMG1, TTK, RMP64, MED17, SLU7, RPL31, WDR82, SETD1A, PELP1, DPAGT1, RANGAP1, PSMD3, RAD51, SLC39A7, PPP1R10, NIFK, RAD21, COPZ1,
NOP56, CHMP7, PSMC6, KCTD10, DDX6, GTPBP4, KRABD5, NAE1, TRAF2, ELL, GPS1, TFRC, RAD9A, PSMD2, CUL2, SRSF11, SMG6, RPA2, RSL24D1, SDHD, CDK9, CUL1, CDC37, GBF1, GEMIN5,
SPOUT1, BRF2, TTC27, HAUS4, PMPCB, H2BC13, CACTIN, PSMD11, SUPT16H, PPP6C, UBR4, CCT8, EEF2KMT, TAF1C, ACTR8, MTOR, RPL14, DDX10, FBL, PPP2R3C, MTREX, UPF2, LTO1, RRP12, NSMCE3,
MDN1, PPP1R8, RPL3, UTP20, RPL27A, PDAP1, IK, RPL35, ANAPC5, RBBP5, TXN, AHCTF1, H2BC4, NPAT, UBE2N, UBE2H, TSPYL5, IMP4, PSMC1, UFD1, TRAPPC11, SAP18, PRELID3B, PREB, SNAPC1,
CENPK, NCAPH2, MAD2L2, GARS1, DDX23, UQCRH, RPS27A, MAGOH, SNRNP70, GPX4, NVL, EIF2B1, MIS18BP1, WDR26, POTEG, VPS28, TICRR, SEH1L, NCAPH, PDCD2, RPS25, SF3B6, RPS3A, KDM2A, URI1,
RFT1, DDX55, PGD, IFITM2, RPS2, NCBP1, NUP88, SNAPC5, TARDBP, SNF8, PAM16, URB1, NCAPG2, BMS1, AKIRIN2, PRMT1, ASF1B, EXOSC2, RPP40, CSNK2B, RGPD6, PSMB7, ISY1, HMGN2, CENPN,
RPP21, INTS7, TMED7, GALP, HDAC3, STRAP, LONP1, PMF1, NUP98, SYMPK, TOMM22, CEP131, ZNF559, FAM86B1, POLR1A, ZNF207, THOC1, SDHB, GNL2, CEP192, TBCD, NOP14, SSRP1, PSMG1, RFC5,
TRRAP, ITGAV, PAF1, GRPEL1, GINS4, SNRPC, TICAM2, POLA2, SKP2, VPS13D, MED4, NMT1, HNRNPH1, SEC61A1, PLK4, INS, CIAO2B, TRAPPC5, SF3B2, SNIP1, EBNA1BP2, VRK1, RSL1D1, ATF4, RBBP6,
WNK1, GAPDH, RPS3, CMPK1, RPL18A, BANP, TUBGCP5, NELFB, NRDE2, RPS14, SRRM1, YARS2, SART1, ANAPC1, RPL5, COPS4, THOC3, RPL23A, MARCHF5, MYO1H, KCMF1, PHB2, KMT2D, PPP1R2, KIN,
UBE2L3, EIF4B, PSMG3, SLC7A6OS, RRS1, RPL38, FAM25G, MYC, SMNDC1, POLR2K, UBAP1, PAXBP1, DDX54, MED22, LCE1C, IPO9, SMARCE1, GTF2E2, IMP3, ARGLU1, SNAPC2, KLC2, GJA3, CPSF3, FMC1-LUC7L2,
NUP205, PCYT1A, NOB1, PTPA, CDC42, HEATR1, NFYC, ZNF830, HECTD1, PKMYT1, JMJD6, PSTK, TNPO3, CREBBP, OR1J1, TUBB8, CDK2, NUDT4, VARS1, BUD13, PSME1, RBM19, WDR70, CHMP5, RBBP4,
MED6, C8orf33, INTS4, ATP6V1E1, WDR18, PDCD6, RIOK2, RPLP1, NUCLEOLIN, PPP2R1A, TRPS1, CAP1, PSMC4, IPO11, ILF3, CHERP, RBM48, THOC5, IFITM3, SMN2, RBMXL1, NUP214, NAMPT, PRPF3, HAUS8,
SMG5, ADSL, ZC3H18, SPCS2, NLE1, TOP1, ORC1, RPS18, LSM8, NOTCH2NLA, DNAJC11, NOP58, DDX42, GINS3, AFG3L2, POLR2H, NMD3, VPS41, DDX18, CCDC86, RPTOR, TSG101, CHCHD1, NUDC, WTAP,
MEPCE, TERF2, BANF1, PI4KA, MED21, RPL37A, CIAO1, MCM3, CFLAR, RPL13, ROMO1, FOXK1, RPS5, DNAJA3, TAF7, TBCA, USP14, PLRG1, RPS23, GTF2E1, HAMP, PPP4R2, PPARGC1B, LSM6, PPP1R7,
GTF2F2, BRF1, MED18, SFSWAP, XRCC5, HAPLN2, INTS3, SDHA, H2BC14, TUBGCP3, HSF1, MAP3K7, PPP4C, GTF2A2, ANKRD20A2P, LYRM4, GCN1, ZBTB11, KEAP1, GOLGA6A, SPRTN, WDR12, SGF29, ALG14, SRSF1,
NSA2, NAT10, XRN2, PXN, POLR1F, KRI1, PFDN6, NSMCE1, CCT5, RPL36AL, VIRMA, BRIX1, DHPS, GATA3, PSMC2, NUP62, ATR, EIF3F, ESS2, RPL26, RPN1, TMED2, DHX33, ZNF696, POLR3E,
DDX51, WDR3, RBBP8, NUP35, EIF2B4, MRPL21, PYM1, FCF1, NRF1, ESR1, DARS1, CIT, RPAP3, EIF4G2, MIS12, FEN1, SNRPD3, EXOSC4, TBCC, EIF3H, OR5K2, STIL, HGS, SRP14, ESF1,
BYSL, DCTN3, MRGBP, RPP30, TFDP1, H2AC20, H2AC12, NBPF3, MED9, NKAPD1, PRRC2A, NOP16, CHMP3, AIRIM, ALDOA, H3C13, CHMP1A, ASH1L, TBL3, MAEA, NOC3L, ABCE1, METTL3, PLA2G10, ILF2,
PPY, CCT6A, RPE, BOP1, UTP3, UTP11, U2SURP, NFYB, NXT1, TOMM40, TAF5, OR2T3, CHTF8, WDR55, FARSA, MCL1, MVK, CSTF1, DAD1, RRN3, TXNL4B, TEDC1, GMPS, TSFM, H2BC6,
NUCB1, WBP1L, KRTAP5-7, TUBA1A, NUP107, RPL6, XPO5, EIF4G1, OR4F4, RNF14, PPIA, EFL1, CCNK, RMI1, PPAN, MAD2L1, OTOP1, GGPS1, CSTF3, CTAGE9, EEF1A1, BCLAF1, NOL6, SOD2, ZBTB35,
GOSR2, RUMY2, PPIL4, YJU2B, SEC61G, UTP18, TMED8, H2AX, NUP155, ELP5, SPDL1, RPL36, ZNG1B, KANSL2, PSMG2, PLAA, ATP5F1B, HAUS3, SAMM50, DDX24, RAD17, EIF5A, LDB1, TBC1D3B, ZNF492,
PDE4DIP, ZMAT5, MICOS10, TTI1, DDX19A, CWF19L2, MRPS21, FOXA1, EXOSC8, TP53RK, PRPF4, SRRM2, TUBGCP4, HNRNPU, NELFA, USPL1, EIF1, WDR24, AQR, EPN3, RPS27, NOP9, DPM2, SRCAP, CCNB1,
ZNF692, ZNHIT6, RHPN1, MST1, DDX27, KIF14, TPR, SUMO2, RNMT, NUBP1, 729574, SEM1, UPF3A, XRCC3, RRP15, CYC1, BRD4, ACTR6, RPAP2, AP2M1, MEAF6, POGZ, PDCD6IP, METTL14, RBAK-RBAKDN,
PPP1R11, EXOC7, TUBA1B, SUPV3L1, WDR77, SDC1, LAMTOR4, MYADM, PABPC1, AQP7, CYCS, CDAN1, RIOK1, TMEM184A, LLGL2, PES1, NOL7, CCDC174, RPP14, TMX2, CENPT, TPP2, DDN, RSRC2, BDP1,
GTF3A, RPSA, SASS6, ALG1L1P, LSM3, LSM4, CIAPIN1, SKIC8, DCTN2, ICE1, GPR61, ZFP69B, VPS37A, PRPF40A, MRTO4, GGTLC2, CPSF6, IPO7, STX18, ZC3H8, DSN1, SNAPC4, DCLRE1B, TMEM258, POLR3D,
FGF10, TIMM23, DPH3, ACIN1, YY1, NRBF2, CDC40, RPF2, TSEN54, ATRIP, TIMM13, PSMD8, CHCHD4, NUDCD3, LYPD2, RNPS1, YBX1, SAMD4B, TRA2B, MED26, RBM17, NDC1, USP8, C19orf53, RNF168,
MOG, GAK, C9orf78, KRT10, POLD2, PAK1IP1, PRMT5, RANBP2, SRFBP1, POLR2F, HYPK, ZFP57, DDOST, UBE2Q1, RPS15, RARS2, DHX16, SEC16A, TOPBP1, DHX36, USF2, BIRC2, CDC73, PLEC, ATP5MF,
CLSPN, ETFB, AGAP6, RPL15, ARRB1, BAP1, STRN, VMA12, EPRS1, CTR9, MAU2, RPL17-C18orf32, H2AC13, TTC1, RPF1, ORC3, NOL9, ST20, KRR1, OR2M3, MFAP1, EIF4E, LTV1, ATP6V1C1, H2AC8,
EXOSC6, CPNE7, SCAP, PSMD12, ZNF574, GMPPB, ZFP90, POT1, VPS51, CDC25B, CYB5R4, LRRC37A3, SPDYE1, OGFR, MPHOSPH10, DPF2, CSDE1, LSG1, MCMBP, BRPF1, LIN52, PRKRA, POU5F1B, RFC4, PPP2CA,
FNBP4, ABCF1, WDR25, GYS1, KAT5, DNM1L, EED, H2AZ1, ZNF253, PHAX, SLC25A10, MCRS1, GRHL2, EWSR1, ELP6, ITGB7, INTS8, SLC39A5, MRPL53, DNAJC8, LCN8, CCDC78, SRPRA, ALG2, HMGCR,
GLI4, RTF2, STAT5A, CWC27, MRPL41, ZNF317, CRIPTO, ZNF763, USH1G, SET, NRBP1, USP39, GTF2A1, LARS1, HLA-C, YEATS4, EIF2B5, H2AC4, HYOU1, RAD51D, SMAGP, ATP6V1H, ZFTRAF1, MOCS3, RBM42,
CDK11A, AP2S1, BARD1, GMNN, DPY19L2, CDC42SE1, EEFSEC, ELAC2, RAB35, AAAS, TIPIN, COPE, NDUFS5, TRPV3, NOS1AP, FERMT2, GLE1, IDH3A, ELP1, ZNF468, ZNF254, MMS19, SRF, TTI2, BRCA1,
NOL11, QRICH1, MZF1, ACTR10, INTS2, NHLRC2, SUDS3, CFD, SDHC, TNNT2, SLC35G6, CTDNEP1, PNPT1, ZC3H3, PPP6R3, CHGA, H2AC6, SRP72, DNAJC9, DSCR4, DENR, CUL3, FRG2, SMC6, AAMP,
POLR1B, OR4F16, OR4F21, CFDP1, SRP68, FBLIM1, PPM1E, RNF5, BBLN, DXO, SUGP1, RPS7, LENG8, BTBD9, POLR1H, SLC7A5, NUMA1, KRTAP4-2, NFRKB, NPM1, ATP6V1D, ANAPC13, HOXD13, GFPT1, PPA1,
OIP5, NSL1, AFG2B, SPATA31A6, TSEN2, NUP37, EMC3, RCOR1, BICDL2, TADA3, TEPSIN, OR8D1, MLST8, LCN10, PNKP, HAPSTR1, MRGPRE, SEPHS2, COG3, HCRTR1, PLEKHN1, ELP3, LSM10, TMSB10, TERF1,
MVD, H3-3A, OLFML3, ACO2, VPS18, TFIP11, CBX1, CYS1, OR1D2, C4A, REV3L, CHAMP1, DDX19B, DLG1, KIFC2, TACC3, PPIE, NOC2L, GFER, PYROXD1, ASB4, POLR3C, GNB1L, CHTF18, ZNG1C,
MRPL49, GOLGA6L10, MEX3A, CRLS1, PC, RPL7L1, H2BC21, GSDMA, BUB1, YAE1, ZNF335, LMAN2, CCNH, FIP1L1, FBXO11, SDHAF2, SURF6, OSTC, ARGFX, NPB, CUL7, EEF1B2, ATP5ME, CHKA, LIN54,
HJURP, SNUPN, PPP1CB, ZBTB17, ZNF284, ALG1, NOP10, CEBPZ, ATP5F1D, ZDHHC17, PNN, TAMM41, TLN1, RCL1, MED29, CNOT9, FAF2, EIF6, H2BC10, ZNF816-ZNF321P, SLBP, LIN9, UBALD1, PFDN1, WDR1,
PPIL2, EIF5B, ERCC2, MRPL4, EXOSC1, NDOR1, TGS1, TMEM240, PWP1, FBXW11, TIMM44, NAA15, KTI12, TBCE, ITGB5, USP37, MICB, GRB2, OR8A1, TXNRD1, NFKBIE, ZNF236, AMY2A, SLC16A5, TFAP2A,
SNAPC3, DHX9, MEN1, ANGEL1, FNTB, EGLN2, CTNNBL1, ASB6, RPL41, LTB4R2, CCDC59, ATG9A, PGBD2, TMT1A, TMA16, EEF1G, H2BC17, KRT18, STRIP1, H3C1, RTTN, CHLSN, TPI1, DCAF15, MIB1,
TIMM10, CYFIP1, CASZ1, TKT, CCT7, SERINC4, NDUFAF8, KLHL11, CACNB3, SKA3, MARS2, COPS2, SPCS3, NBEAL1, HNRNPM, RAD52, LAMTOR2, RNF8, OR1E2, FAAP20, CRKL, SRSF6, SLC1A5, GTF3C1, DR1,
SCRT1, DDX5, OR2T29, METAP2, ZNF687, ARID3A, ANKRD11, COX11, SRSF10, TUBB3, TAF10, RNF4, TTC14, H2BC3, CNN2, FDXR, PARP10, SMUG1, PDCD5, ODAD1, NOL8, E4F1, AK6, RPN2, RRP7A,
ZNF506, GML, WDR46, RHBDF1, CNOT1, OR7A17, DNM1, NOP53, RPS21, KCNA10, HMGA1, UBR5, TBP, WSCD2, NPIPA1, NOM1, NAA35, TOMM20, CMTR1, RPRD1B, CENPA, ISG20L2, PGS1, HMGB1, ATP6V0D1,
SLC29A2, ZNF14, MRPL43, ACHE, EXOSC10, PNISR, MINDY2, RRP9, IFT70A, ZNF382, CYP2A13, OR2T33, BCAS2, CNOT2, LRRC37B, CENPX
